Organism: Homo sapiens
Source: CM4AI KOLF21J CRISPRi Gene Perturbation Atlas, Harmonizome

Up-regulated genes (370):
ABCC10, ABI3BP, ACTL8, ADAM32, ADORA2A, AEBP1, AGBL4, AHNAK, AKAP19, AKAP6, ALDH5A1, ALDH8A1, ANKRD61, ANKRD65, APCDD1, APOA1, APOC2, ARFGEF1, ARGFX, ARHGEF12, ARL13A, ARL6IP1, ATP8B3, AVPR1B, BAG2,
BCKDK, BIK, BOP1, BPIFC, BTBD6, BTN3A3, C16orf54, C16orf78, C19orf85, C8orf89, CAMTA2, CATSPERT, CCDC184, CCDC38, CCDC9B, CD34, CD36, CD7, CDC42EP1, CDH10, CDH26, CDK15, CELF3, CEND1, CEP112,
CERCAM, CFAP141, CFHR5, CHAD, CHRNB1, CKM, CLASP1, CLCN4, CLDN15, CLEC2L, CLIC2, CLIP4, CMBL, CNGA3, COL9A2, COPB1, COX7B2, CPLANE2, CPLX1, CR1, CRPPA, CRYAB, CUX1, CXCR5, CYFIP2,
CYP27A1, DALRD3, DCAF4L1, DMRTA1, DNAH12, DNAI7, DOK3, DPEP2, DPPA2, DRC1, ECE1, EEIG1, EIF4E1B, ELAC1, ELL3, ELMO3, ENO3, EPHA7, EVPL, EXOG, EXTL3, FAM186B, FAM3A, FANK1, FARP2,
FGF18, FICD, FOXL3, FOXN1, FOXS1, FPR2, FRYL, FSD2, FSTL3, GALR1, GBA3, GDPD5, GFRA3, GHDC, GJB7, GLRA1, GMFG, GMNC, GNG3, GPATCH2L, GPC6, GPR55, GPSM2, GRAMD1C, GRAMD2A,
GRAP, GRID1, GRIK1, H2BC10, HAPSTR2, HCLS1, HIPK4, HJURP, HORMAD2, HPCAL1, HPSE, HTR1B, IFFO1, IFITM10, IL11RA, IL18R1, IL40, INSL6, IQCF1, ITGAM, JAML, KANSL3, KAZN, KCNA7, KCNE3,
KCNH4, KCNJ13, KCNK13, KCNQ4, KIF3B, KLB, KLHL35, KLKB1, KMO, KMT2C, LCT, LENG9, LHX6, LMLN, LMOD1, LOC124904542, LOC128125822, LONRF2, LOXL4, LRRC55, LTB4R2, LVRN, LYPLAL1, MALL, MANEAL,
MANSC4, MAP1LC3B2, MEIS1, MMP3, MMRN2, MOG, MORC1, MORN3, MPIG6B, MPZ, MPZL2, MRAP, MRC1, MUC1, MXD1, MXRA8, MYH11, MYOZ1, NAALADL1, NACC1, NFIX, NLK, NMBR, NOL3, NPIPB6,
NR4A3, NSD3, NTSR1, NUDT4B, NUMA1, OAS3, OR2D2, OR4D1, OVOL3, OXTR, P2RY11, PADI1, PADI2, PAMR1, PANK4, PAQR9, PARP10, PARP9, PARVG, PCARE, PCDH15, PCDH17, PCDHA4, PCDHAC1, PCED1A,
PCGF1, PCGF5, PCLO, PCP4L1, PCSK1, PDILT, PECAM1, PEX26, PGBD4, PHACTR1, PIGZ, PIK3IP1, PLA2G4E, PLA2G5, PNLDC1, PNMA6A, PNMT, PNPLA7, POLH, POPDC1, POTEE, POU5F2, PRDM1, PRDM5, PRMT3,
PROSER1, PRSS3, PRSS41, PRSS50, PSMD2, PTCHD4, PTEN, PTGER2, PTGES3L, PTH1R, PVALEF, PYDC1, RAB11FIP5, RAB19, RAB2B, RBM20, RDH5, RFX4, RGPD8, RIMS4, RLIM, RLN1, RNF222, RSPO2, RTN1,
RXFP3, SACM1L, SAMD15, SAPCD1, SAXO2, SBSN, SCML4, SCUBE1, SCUBE2, SCUBE3, SDC2, SH3BP1, SLA2, SLC12A5, SLC15A5, SLC23A3, SLC26A7, SLC2A1, SLC35D4, SLC52A1, SLC5A5, SLC9A3, SLCO2B1, SMC5, SMC6,
SMIM47, SNX31, SOD3, SPPL2B, SPTBN1, SPTLC2, STOML3, STUM, SVOP, SYT9, TAB2, TAS2R19, TEAD2, THAP10, THOP1, TICAM2, TMEM114, TMEM121B, TMEM131, TMEM220, TMEM26, TMPRSS11A, TMPRSS7, TMT1B, TNFSF13,
TOGARAM1, TPPP, TRAPPC4, TRAPPC9, TRARG1, TRIM3, TRIM73, TRIP12, TRPV6, TSSK1B, TTC9B, TTLL2, TUBA3D, TULP2, TYSND1, UGT1A8, UNC93A, USP27X, VGLL1, VILL, VMAC, VPS33A, VSTM2L, VSTM4, WLS,
WNT4, WSB2, XPO7, YPEL4, YRDC, YY2, ZBTB7B, ZC3H12A, ZDHHC1, ZMYND10, ZNF236, ZNF254, ZNF296, ZNF404, ZNF510, ZNF528, ZNF532, ZNF763, ZNF774, ZP3

Silenced gene: CDCA3
